Gene set: RET_knockout_270_GSE32093
Species: Homo sapiens
Database: Enrichr library Kinase Perturbations from GEO
Study: GSE32093
Set type: genes differentially expressed after knockdown, knockout, mutation or overexpression of the named gene
Resource: http://www.ncbi.nlm.nih.gov/geo/

Up-regulated or higher (300):
TPRG1L, TBC1D15, ELOVL1, H1-2, ARHGAP20, NUCB1, PINK1, FAT4, ACKR3, ADAMTS10, SULF2, ARHGEF7, NCKIPSD, PLPP6, MICAL3, PBX3, MATN2, TSPAN3, DALRD3, PDCD4, BMPER, P3H4, PSMB10, MXD1, USP2,
PLD2, BRD9, PRXL2C, CEP120, MED13L, CROCC, BCOR, PITRM1, DACT1, NREP, SERPINB6, TAPT1, TSHZ1, BSDC1, RAB22A, RAB11B, FXYD6, MMP11, CERS5, VAMP8, ATP6V0C, COL4A5, PARP3, GSN, ARFGAP3,
CEP19, IFITM2, SYAP1, SIPA1L2, GGH, PAIP2, PLIN3, HCFC1R1, FIG4, CPXM1, HDAC2, NOTCH2, HOXC10, CLN5, ANKMY2, SLC46A1, FNDC4, MFN1, P4HTM, BTBD10, SP6, MCL1, MAF, PLXNC1, CYBA,
DENND2B, BMPR1A, ARFIP2, MAP1LC3B, LGALS1, NUAK1, SGK1, WDR82, ABT1, CPT1C, FNTA, MAF1, MXD4, CAPNS1, COX10, ATF5, SRGAP2, METTL15, WEE1, PRR3, RIMKLB, YPEL3, KHK, ITPRID2, ZNF618,
CHMP1A, OLFML1, EEIG1, GLRX5, STX7, RBMS1, TSPAN31, CNPY4, TXNDC16, FAF2, MTMR11, AGBL5, RPS13, VPS37B, SCP2, SERTAD4, ABHD14A, SLC25A51, LAMTOR1, AKR1A1, CCDC17, KBTBD4, AKTIP, NSUN4, MTA2,
MAP1LC3A, FES, SLC9A1, CHPF2, AP3B1, PSME2, CTDSP1, CCDC169, CAPZB, TMED10, NUB1, SLU7, PGM2, ZNF362, COX7A2, TEX264, PDPK1, GATA5, CACFD1, WDR26, UCP2, TRIM44, KAT2A, ACD, CLPTM1,
POLR2D, NPRL2, STAG3, ADAM9, NIPA2, USHBP1, REEP5, NACA, COL1A1, YPEL5, ABRACL, RPL7A, DAP, CLMP, GAA, SUMO2, ADGRL1, OSER1, KIFC3, AP3S1, SNX11, ERBB2, TMEM87A, PIAS2, KCNE5,
FBXO32, TMEM128, NAPRT, POLR3GL, RHOBTB1, MAGED2, C1orf198, IST1, SOHLH1, KCNH2, ZDHHC24, FTL, LANCL1, PRR14, IFT70B, NIT2, TYW1, GABARAPL1, CAPZA2, RPS11, GCDH, SP4, APOBEC3B, EMSY, WIPF1,
BATF, CCNQ, MRPS17, UGDH, MMP2, ZDHHC20, SNCG, ZNF32, UBR3, GOLGA5, GFUS, VPS37D, ODR4, BCAP31, P4HA3, UBTD2, HMOX2, MFAP4, PAFAH2, INAFM1, FSTL1, ENTPD4, SEMA3C, GPX8, TNIP1,
SRC, HDAC1, PCDHB16, TMEM98, CPNE8, PCBP1, AGL, SESN1, HERPUD1, ATP6V0E1, NFU1, LRRC42, TWF2, E2F4, PDE12, CFAP410, CUEDC2, METTL27, PROCA1, CSAD, CCM2, ERP29, DYNC2LI1, NDUFB8, FAM221A,
MARCHF8, LOXL3, UBL7, HBP1, RAB11FIP5, VDAC3, PKDCC, SECISBP2L, LOC728392, ZMYM3, PTTG1IP, TLCD2, PSAP, TCN2, EIF3F, CRIPT, LRRC73, GBA2, CSTB, MAPK9, CTSD, ZNF22, SAV1, PSMB4, HAUS7,
EFNB1, SQSTM1, ANXA5, STAU1, SMAD7, SLC25A14, CEBPD, MAN1A1, COQ8A, PPIC, PHACTR2, EMC2, TBC1D22A, DNAI3, GBA1, TFE3, L3HYPDH, FAM32A, MEGF6, AKAP13, TMEM101, SBK1, UGP2, ZNF148, MVB12B

Down-regulated or lower (300):
ABCB7, ABHD13, ACOT7, ACSL3, ACTN4, ADH7, AKR1B1, ALDH1A2, ANKRD26, APEX1, ARHGAP11A, ASAP1, ASF1B, ASNS, ATP5MC2, AURKB, B4GALT1, B4GALT6, BCL2L13, BEND3, BPNT2, BRCC3, BRIX1, C17orf75, C19orf47,
CA4, CAMKK2, CASD1, CASP3, CDC14B, CDC25A, CDC6, CDCA7L, CECR2, CHTF8, CLDN12, CLIC4, CMIP, COG2, COPZ1, CPSF4, CSE1L, CTPS1, CYB5B, DARS2, DCUN1D4, DDX11, DDX19A, DDX19B, DDX51,
DERL3, DHX40, DKC1, DNAH11, DPY19L1, DZIP3, EAF1, ECHDC1, EIF2B4, EIF5A2, ELAVL2, EME2, ENPP3, ERRFI1, EVC, EXOSC6, FAIM2, FAM111A, FAM135A, FAM162A, FASTKD1, FASTKD4, FASTKD5, FBXO16, FBXO5,
FCER2, FGF6, FOXL1, FRMD4B, FTMT, G3BP2, GART, GDNF, GEMIN4, GHITM, GINS1, GIPC2, GNL3, GORASP1, GPATCH4, GPSM2, GRWD1, GSK3A, GTPBP10, GZF1, HAPLN1, HDGFL3, HIPK2, HNRNPD, HOXC6,
HSD17B4, HSPA13, HTT, IDE, IFIT2, IGSF9, INIP, INTS11, INTS12, INTS7, IP6K1, IREB2, ITPA, ITSN1, JMY, KIF3A, KLHDC4, LACC1, LARP4, LCOR, LIMS1, LLPH, LMAN2L, LPGAT1, LRATD2,
LSS, MAGT1, MAP1S, MAP2K1, MAP2K4, MAPK1, MAPK3, MARS1, MBOAT1, MCM10, MCOLN2, MCRIP2, MDC1, METTL2A, MGAT4B, MGME1, MGRN1, MIEF2, MIGA1, MIS18A, MMACHC, MPDZ, MTBP, MTFR2, MTHFD1,
MTHFD2, MTPN, NAA15, NAA50, NADK, NADK2, NAPA, NAPG, NARS1, NCAPG2, NCAPH, NCDN, NDUFA10, NEMP1, NFASC, NGFR, NOL11, NOPCHAP1, NSUN2, NTHL1, NUCLEOLIN, NUDT15, NUP54, NVL, ORC5,
PA2G4, PALS1, PARPBP, PBK, PDE3B, PGAP1, PHTF1, PIN4, PIP4P2, PLEKHA8, PLK1, PMCH, PNN, PNO1, PNP, POLI, PPIL4, PPP1R2, PPP2R5E, PPP6C, PRC1, PREP, PRKAR2B, PRKCSH, PSAT1,
PSIP1, PSMC4, PSMD12, PTBP2, RAB11FIP4, RAD18, RALGPS2, RAMP2, RARRES1, RASIP1, RBM10, RBM14, RER1, REXO2, RFWD3, RHBDD1, RNF20, RNF38, RNGTT, ROCK2, RPRM, RPS6KA6, RRAS2, RTF1, SCG5,
SDAD1, SDS, SEC22C, SEC23B, SERBP1, SERP2, SERPINA3, SHMT2, SIGMAR1, SLC11A2, SLC20A2, SLC25A5, SLC37A2, SLC38A1, SLC75A1, SMG7, SMPDL3B, SMYD4, SON, SRP68, SRPK1, SSB, STARD4, SUV39H2, SYK,
SYPL1, SYS1, TAB3, TADA1, TAF13, TCERG1, TFAM, THPO, TIGAR, TIMM23, TMED2, TMEM259, TMEM50B, TMPRSS6, TNFAIP1, TOR1AIP2, TRMT5, TRMT6, TSN, TTPA, TUBGCP3, TXN, UBE2F, UBE2N, UCK2,
USE1, UTP4, UTP6, VKORC1L1, WARS2, WDR24, WDR76, XPO1, XXYLT1, YARS2, YIPF2, ZC3H12C, ZDBF2, ZMPSTE24, ZNF14, ZNF146, ZNF184, ZNF189, ZNF280B, ZNF385A, ZNF438, ZNF512, ZNF865, ZNF879, ZWILCH
